Set: CPC004 HA1E 6H-prednisolone-10.0
Species: Homo sapiens
Database: Enrichr library LINCS L1000 Chem Pert
Set type: genes differentially expressed after treatment with a drug or compound
Resource: https://clue.io/

Up-regulated or higher (75):
ABCD3, ACTL7A, ATP1B1, AURKA, BAG3, CDC14A, CDC14B, CDKN1B, CNOT3, CNOT8, COX7A2, COX7B, CTNNAL1, CXCL2, CXCR5, DKFZP434A062, DNAH3, DNAJC6, ENTREP3, EPHX2, ERG, ETS1, GAPDH, GATA3, GRIK1,
GRIN1, HAUS5, HMOX1, HSPG2, HUNK, HUS1, IDS, IFI44L, IFT122, IGF2BP2, IL12A, IL6ST, INTS9, IPO9, ITPR1, JMJD7, KDM6A, KLHL20, KRAS, LPCAT4, LTBR, MFNG, MPP3, NOX1, NPAS2,
NPHS1, NPHS2, NR4A3, NRG1, NRIP3, NRP2, NRXN2, OR1D2, P2RY2, PPP1CA, PRAMEF11, PREPL, RBCK1, RFC5, SMYD3, SYNRG, TAX1BP1, TBC1D1, TCFL5, TJAP1, TRAM2, TRIM13, XRCC4, ZNF821, ZNF862

Down-regulated or lower (38):
EPS8L2, RECK, EDN3, CEP164, ATXN7L1, ZNF287, HLA-DMA, POLR2K, ZXDC, RPL18, DR1, CHP2, SIKE1, HADH, CLDN7, EIF2S2, DLK2, AGL, CEP135, REEP4, ZXDB, DOCK5, PKLR, CHKA, CAPRIN1,
PPP1R17, CRTC3, ZWINT, SOX11, BCAT1, ADCY2, BABAM2, AP1M2, CALCRL, FOXG1, ANGPT2, UBE2L6, DNAJC16
